Organism: Homo sapiens
Source: Harmonizome dataset Carcinogenome Chemical Perturbation Carcinogenicity Signatures
Set type: small molecule perturbation
Association: gene-small molecule perturbation associations by differential expression of gene following small molecule perturbation
Measurement: gene expression by L1000 assay

Increased expression (579):
TXNRD1, PCK2, HMOX1, GLRX, MTHFD2, WFS1, CTSL, CXCL2, PYCR1, POLD4, CCDC92, HMGA2, GARS1, SQSTM1, AARS1, LRP10, GFPT1, P4HA2, IL1B, SLC1A4, ARHGEF2, TRIB3, SLC7A11, PRAF2, ASNS,
CHAC1, DNAJB2, GAA, PHGDH, EDEM1, LOXL1, CADM1, SIL1, CASK, DDX10, ALAS1, ATF4, CARS1, NUCB2, FYN, WIF1, RELB, SARS1, AVEN, TWF2, XPOT, DNAJC12, ZC3H12A, SLC1A5, GRB10,
EIF4EBP1, RBKS, SHMT2, DDIT4, CHIC2, WIPI1, RAP1GAP, FAH, B3GNT3, SEMA5A, TXLNA, ECH1, CDPF1, LOC128125814, GTPBP2, ABCG1, IGF2BP2, IER3, OSGIN1, SLC3A2, LOC114841035, TARS1, SLC67A1, TERF2IP, YARS1,
MYH9, UNC5B, OPLAH, CAMTA2, AMN, UGDH, FUT1, PSAT1, GPX2, CUL7, WARS1, IL36RN, CD55, LAMB3, MAFG, DXO, IL1A, INHBE, ELAVL3, BAMBI, ITGB5, BSDC1, CYP11B2, POF1B, RNF187,
P3H1, G0S2, MMP24OS, CUTA, FOS, DMTF1, COL7A1, EIF2B4, ZNF358, GPR153, FAM50A, VAT1, NPIPB5, SLC2A6, CXCL3, KDM6B, YIPF3, SLC35B1, CCL22, NDE1, SPSB1, SIK2, VPS39, CACFD1, PAF1,
CDK5RAP3, MUC13, CALCOCO1, NARS1, ABCC3, SLC6A9, TAOK1, SPAG4, CCL20, RPS6KA2, METTL25B, MSX2, TMEM94, PDGFA, GOLGA3, TMEM59, CEMIP, CIRBP, ZRSR2, COPZ2, CTF1, WDR13, CYP4F11, WDTC1, TMEM184B,
NCF2, MNT, MAP1B, HSPA9, SYT17, LARP6, TNIP1, MARS1, GRN, SAMD14, IFT88, ARVCF, SERF2, ATP9A, HMGCL, TRIB1, SLC2A10, PTP4A3, STX4, SLC12A2, LYPLA1-TCEA1, BDKRB2, ACADVL, NOL3, BCORL1,
STXBP2, PLP2, GPC1, OPTN, HMBOX1, SCCPDH, ALS2CL, HIVEP1, LOC124904942, CNPY4, MLLT11, LMTK1, APOL2, SHC2, NAT9, LOC102724560, FBXW4, RBCK1, MRC2, UNC13A, HDLBP, GALNS, ALOXE3, MAGED2, IRS1,
PLXNA1, DNAJC1, IL21R, HERPUD1, DNAJB9, MAP1LC3C, ASS1, DECR1, SEC31B, WASHC5, VEGFC, BBC3, CDC16, UBQLN2, CREB3L1, OTUB2, ABCC5, GDI1, CYP27B1, STUB1, IQCC, ASMTL, R3HDM4, RING1, PAOX,
GAREM1, NPDC1, CCNA1, SLC2A1, P4HB, STAMBP, FAM114A1, NALF1, INHBB, NMNAT2, CHGB, TMEM53, PPP2R5B, MPPED1, ATF6, SARM1, RBP3, SNAI2, ZNF23, SH3GLB1, PMAIP1, ATG2B, SIRT2, SLCO3A1, AMPH,
CPLANE2, PPIB, TFE3, NQO1, DDX27, TNFRSF6B, WBP4, ADGRD2, PGAP3, LPGAT1, PLAU, ABCA12, B4GALT7, TMEM156, NUPR1, PNPLA2, KIR2DL5A, INO80D, GID4, SLC38A2, TM9SF3, TXNDC15, SDK2, POPDC3, NFE2L1,
HGSNAT, STAG3, TNN, TMEM212, PHKG2, NPPA, N4BP3, VSIG2, BABAM2, FOXO4, ANTKMT, CEBPG, CSP2, MAP1LC3B, P2RX3, IDUA, ATP11B, ITFG1, IL4R, GSAP, ACOT13, RNLS, BNIP3L, THBS3, ZNF768,
ATOSB, AMZ2, GJC2, CSF3, BICDL1, SLC16A1, PLCH2, APBB3, PLD3, OS9, SARAF, DCSTAMP, XKR8, VEGFA, ORAI3, ARSA, PPT2, DHRS7, OGT, STC2, ICAM4, GEMIN8, ABCC1, COPG1, TRIM8,
FAXDC2, ZFAND3, TNS4, PHF20L1, PGPEP1, GABPB1, NADSYN1, BIRC7, PICK1, SHARPIN, CXCL8, WNT5A, MLPH, ELL2, IQCB1, BEST1, ZBTB22, SEMA3G, DCAF8, ISG20, ERCC1, ABCA2, TM9SF2, IRGQ, EIF2S2,
SCG5, PTHLH, CUX1, TIPARP, GALK2, BLVRB, TP53TG5, RAP1GAP2, CCDC71, CNDP2, MAP4K4, FBRS, PF4, NEDD4, TMCC2, MSRA, ARMCX3, ARAP1, EFCAB6, CSGALNACT2, ADAM12, CXCL5, SDC4, INPPL1, RPN1,
CNTN1, KCTD17, RPN2, CANT1, PGLS, CD248, DRAP1, QSOX1, EIF4G3, CTSA, CCDC7, LOC124906748, ATG13, WHR1, TMEM161A, HYI, SERPINE1, UBE2L6, GOLGB1, TBL1X, ZNF446, CCL17, FAT1, DKKL1, SECISBP2,
MYF5, SHC1, CD44, SPATA2L, KIF26B, NT5M, RABAC1, BCAS3, POU2AF1, CCPG1, CDIPT, UGGT2, CLCN7, ABHD4, STIMATE, RCN1, SPX, SMARCAL1, AQP9, MFGE8, KCNK10, PODNL1, ZMYND8, PTPRE, CSF2,
SEL1L3, IRS2, LOC107987462, H2AC6, CERS4, CREB5, LOC127933115, MACO1, TSHZ2, PDZD7, SPG11, SLC12A4, PCYT1B, PAMR1, CCDC30, PIK3C2B, VCY1B, TECPR2, APLNR, LONP2, DOK7, MUC5AC, OR10H1, MINDY3, DENND4A,
SLC39A14, CDC42BPA, IL23A, MILR1, TGM5, GK, GNL1, SLC50A1, DOCK6, AICDA, ADAM9, DHX32, SLC35E2B, EPS8L3, MAP3K12, ETV5, TRADD, TUG1, ELOVL4, USP47, CEP112, DCUN1D2, TSTD1, RB1CC1, MKNK2,
ARID5A, GRIN2A, MARF1, NDST2, CAB39L, ASPH, DDRGK1, GSDMB, DUSP6, ATP2B1, PGAP6, DLX5, YIPF2, IST1, SMIM5, NXPH4, S100A12, NEIL1, CCS, SPATA20, FLCN, CLIP3, EIF3CL, RGS16, ST3GAL1,
RNF128, STT3A, ACAD10, ADAP1, TM7SF2, TRIM16, CRELD2, PLCB4, TBCB, DOCK1, ESYT1, TSR3, ENGASE, SLC7A10, BNIP3, TTC17, NOMO3, DOHH, KIF3B, CRYGD, TCN1, TMEM63A, TMEM39A, VPS9D1, TMPRSS5,
ZNF696, SMPD3, INF2, ERN2, IL15RA, PEDS1, CPTP, NDUFS2, DBN1, RHBDF1, CACNA1D, DYNC1LI2, NLRP4, AMPD2, RNF39, CA6, HHIPL2, KIF13B, DLGAP4, CEBPE, ANO1, NRIP2, MYDGF, HDAC4, CEBPD,
CANX, GRB7, SIAH1, S100P, MAP4, NOS1AP, TCF7, HKDC1, ZNRF4, TMEM40, CABYR, ADAMTS5, PLEKHS1, PACSIN1, CYSLTR2, EMILIN2, ACTL7B, ZNF205, IL37, MANF, PDGFRB, NDEL1, CCL3L3, RHBDF2, SLC9A1,
TRIOBP, TM4SF20, ZFYVE9, LAX1

Decreased expression (660):
PCNA, CDC20, UBE2C, DCK, CCNA2, PLK1, CDK1, CCNB2, KIF14, STMN1, PSRC1, TOP2A, POLE2, MAD2L1, KIF20A, MCM3, MYBL2, ASF1B, SUV39H1, NUSAP1, BIRC5, TTK, ASPM, KIF4A, MCM10,
KIF11, DLGAP5, CDCA8, BRCA1, KIF18B, HJURP, KIF15, FOXM1, HMGB2, LBR, RACGAP1, NEIL3, CENPA, SPC25, NEK2, CENPU, NCAPH, DEPDC1, GINS1, AURKB, HOXA5, CDCA3, NCAPG2, DTL, CDC6,
FEN1, PARP2, UBR7, FIRRM, FANCI, TRIP13, PRC1, GINS2, DBF4, ADRB2, OIP5, POLA2, TSPAN6, TROAP, GTF2A2, MELK, ERCC6L, MSMO1, CDC45, YKT6, CEP55, MIS18A, CCNF, NUP85, TACC3,
PBK, HERC6, ZNF274, ZWINT, TMPO, RFC3, NLRP2B, KIF23, AURKA, PRPF4, RFC2, VRK1, PARPBP, TPX2, TK1, CHEK1, SPAG5, SPDL1, HMMR, CHAF1A, POLD1, TBC1D10C, MCM6, NDC80, GINS3,
CHAF1B, LMNB1, RPA3, KIF18A, POLK, SNRPG, PIMREG, CENPN, SMC4, EXO1, GTSE1, H2AX, EZH2, NUP37, LSM3, FBXO5, RAD51AP1, ITGAE, POLE3, NCAPD3, CDK7, MCM5, SHCBP1, ITGB3BP, MCM7,
CENPE, PARP1, USP1, ZMYM1, TOR1A, CDK2, RFC5, CDT1, MYCBP, PLSCR1, DSN1, DNMT1, ATAD2, YEATS4, ORC6, NDUFB6, PAFAH1B3, MKI67, WDHD1, UNG, NUP205, CHEK2, GPN3, ELOVL6, CENPI,
CDC25A, CYCS, CENPM, NUDT1, GRWD1, STIL, NCAPG, RMI1, CKS2, PLK4, AUNIP, LSM5, RAD54L, ANP32E, SS18L2, CENPF, UCHL5, NCAPD2, DSCC1, CCNB1, TMEM109, ADI1, RGS2, RAB33B, NAT10,
SKA1, BLM, SUZ12, MCM4, TP53RK, DHFR, NIF3L1, FANCG, HSPB1, FPGS, TTF1, RBL1, HDAC2, ZDHHC6, BOLA1, BARD1, USP39, TRMT5, SMNDC1, HERC5, GTPBP8, S100A4, CDKN3, SNRPE, ZWILCH,
BAG3, NELFB, GTF3C4, GEMIN2, PPIH, TES, PAXIP1, C2CD5, LRIG1, NUP62, CKAP2, UBE2S, POLR1A, DHX29, HAT1, CDC25C, RRM2, PCMT1, SDHAF3, RPL39L, CKS1B, HOXA7, NDUFS3, PSMG1, RPP30,
BORA, SNRPF, MCM9, HADH, RBM14-RBM4, KNTC1, DTYMK, UXT, SRSF3, ALG6, PCLAF, CEP76, MRPL12, SNRNP25, COQ2, NUP107, SESN1, CDC7, MCMBP, CRIPT, SELENOW, NUP133, LSM6, PLP1, NUDT15,
TCEA2, SNRPD2, RLIG1, SDHB, C1QBP, TCERG1, KIF2C, PIH1D1, NDC1, FXN, HMGN1, LSM2, SRSF2, MSH2, NEMP1, FBXW2, POLE, SHQ1, RAB5C, PMPCA, RFWD3, DHX8, KIFC1, MED21, ARHGAP11A,
EXOSC9, PTTG1, UBP1, PIK3R4, MORC3, POLR2K, TRA2B, SNX10, SLC25A10, CTNNAL1, DCAF15, PRRG4, BUB1, YWHAH, DNAJB1, PPM1D, TDRD7, HMGN2, TOPORS, RFC4, TIMELESS, TMEM14A, TRAIP, STAP2, IGFBP7,
RRM1, CCNC, DDB2, TFCP2L1, RNASE7, INSIG1, ARL6IP1, NUP160, ACTR6, DDX39A, SNRPA1, NUP93, DONSON, XPO1, MPHOSPH9, TUBB4B, NUP54, CAPZA2, FASTKD5, DNAJC9, DNMT3B, RUVBL2, HMGB1, PLS1, PDCD2,
GPR88, CRLF3, NUP43, PSMC3IP, KIF20B, SLC25A46, KANSL2, LOC128966597, KIF22, ARF5, CASP3, SAE1, SNRPB2, RNF38, NASP, SAP30, CBX3, GPD1L, NAA15, PGAM4, CDC40, SYNGR3, TXNDC9, EGLN1, EIF4E,
COQ3, CHRNA5, HSPE1, CDC23, WEE1, TTI2, TFAM, POLR3K, H2AZ1, NEK4, MED28, SNRPA, LRRC40, PTGES3, SPPL2A, ANAPC1, YARS2, SNRPB, PSMD5, WRAP53, PSMG2, ATG5, PDSS1, CSTF2, MRPL39,
TMEM126B, VDAC3, TIPIN, TMSB10, FBXO21, SPOUT1, UBA3, ZNF761, NDUFA8, ZNF443, GALP, EFEMP1, BRIX1, TMEM38B, NXT1, LIN7C, DCTN3, RAD54B, AMDHD2, NDUFB3, GLDC, TDP1, SPTLC1, CSE1L, HSPA14,
ACTR3B, LSM4, FAM111A, ZNF83, COTL1, URB2, DBR1, KLHDC3, SRSF7, CENPS-CORT, TMEM106C, GPD2, ESPL1, GPSM2, PISD, OXCT1, VBP1, MPC2, ECHDC1, DERA, NFYB, TEFM, SLC25A2, PEX3, KANSL1,
TUBA1B, PRR15L, HACD2, ECT2, E2F8, CMC2, RAD51, ADISSP, KPNA2, ZNF263, WDR43, CASP8AP2, KRT13, DNM1L, PTMA, DNA2, DFFB, LAG3, RESF1, ZNF211, FBXO3, CDC42EP4, MTERF3, PALB2, PSMA2,
SELL, B4GAT1, PPID, PRMT1, ERH, SLC2A4RG, PYDC1, RCAN2, ABHD10, FN3KRP, ACYP1, LAMP5, PPP1R8, GINS4, MGP, KDM1A, VANGL1, KLHL7, ZNF226, TAF5, ISG20L2, DCPS, PNRC2, POLR2D, SSNA1,
OAT, SYPL1, MTA2, ZNF207, CORO1A, ING1, PDCL, PSMD14, NOL11, ELP4, SSBP1, DPM1, TIMM8A, MAGOHB, PRUNE1, ZNHIT3, ASB6, MED27, PPP1CC, INCENP, BUB1B, CD320, GADD45B, FZD7, IL18,
POLR1G, FANCC, HEXIM1, POLG2, UQCR10, OXSM, MRPL3, MIS18BP1, AKAP7, ATP5MC3, PSME1, LARS2, RPS5, NSMCE4A, NPR2, APPL1, NAP1L4, TRIM28, POLR2H, NHERF1, BID, PRPF31, UBL5, CBX1, GPS1,
RABIF, MDC1, HOXC6, PSIP1, GLOD4, TOR1B, ABITRAM, TEDC2, SEPTIN7, ECD, KBTBD4, LYRM2, IARS2, CCDC15, POP5, TBP, STOML2, RFX5, GABPA, NPY, CCDC59, TJP2, CENPC, DEK, RSU1,
FBXO34, CBLL1, PLAC8, MOCS2, CAV2, MPHOSPH10, MRPS2, GYG1, GPHRA, RECQL4, FASTKD3, BZW2, MRPL16, COMMD8, BCL7B, ZNF26, TM7SF3, BAHCC1, NOC3L, LHX2, CCDC88C, ATAD5, HLA-DMA, RAD21, GMNN,
SETMAR, HOPX, PIERCE1, HELLS, ARHGAP19, TCP1, INPP4B, HMGCR, CUL1, DNM1, NUBP2, BTBD1, GPR171, TSNAX, HMGB3, DNTTIP2, TTC27, ABCE1, TAF15, FCF1, ZFP37, ING3, GYS1, TRAF6, CRYAB,
ZNF813, REXO5, ZDHHC13, DNAJC15, BICD2, PSMD1, LAMTOR3, PPP2R1A, CRYZ, WRAP73, SLC1A3, TMEM183A, MCRS1, TEX30, PSMA3, TYMS, KCNA3, UBAC1, KYAT1, SET, SUPT16H, UBE2D1, ILF2, GEMIN6, YWHAE,
ELOC, LIPT1, TRIAP1, FRG1, SLIRP, PSMA4, GAS1, UMPS, KANK1, AGPAT5, FES, FRAT2, MTCH2, B3GNT2, EIF4A3, MAPKAP1, NCS1, CAPRIN1, CD96, DDX54, CSTF1, THAP1, PCNP, ATP6V0B, GLO1,
RHOB, ASRGL1, RPIA, SBNO1, ELAVL1, PLEKHB2, EMC9, MDFIC, HNRNPA2B1, EED

Set: CRCGN016_MCF10A.TP53.M_24H:E19
clotrimazole 98.79 um perturbation at 24 h in MCF10A.TP53.M (Carcinogenome)
